Gene set: Microenvironment-Activated Angiotensin Blockers Enhance GSE98827 1
Species: Mus musculus
Database: Enrichr library RNAseq Automatic GEO Signatures Mouse
Study: GSE98827
Set type: genes differentially expressed between conditions of a GEO RNA-seq study

Up-regulated or higher (250):
2410002F23Rik, A930033H14Rik, Abce1, Adam1a, Adat1, ADSS, Ahcy, AI607873, Akap1, Alg13, Alg8, Alkbh8, Amd2, Angel2, Ankrd10, Anxa9, Armc8, Atad5, AW822252, Bdp1, Bora, Bpnt2, Brip1, Ccdc14, Ccdc18,
Cd163, Cdk2, Cdnf, Cep57, Cep83, Cep85l, Cfap54, Cgas, Chd1, Chek1, Chrnb1, Cks2, Clp1, Col1a2, Col8a1, Comt, Coq10b, Crybg3, Cxcl1, Cyp2j6, Dcph1, Ddx20, Dph2, Dynlt1c, Ebpl,
Eif3j2, Eif5, Epb41l4a, Fastkd3, Fbxo30, Fbxo33, Ferry3, Fgf7, Fmr1, Frk, Fst, Fyb2, Gin1, Glipr1, GM10040, Gm10053, Gm12543, Gm14418, Gm14434, Gm14648, Gm15421, Gm15501, Gm20449, Gm28551, Gm42718,
Gm44715, GM9864, Gm9892, Gm9964, Gnl3, Grpel2, Gtf2h3, Guf1, Hace1, Helq, Herc4, HIST1H2AP, Hnrnpr, Hs6st2, Hus1, Hycc1, Ice2, Ifrd1, Igf1, Igf2bp1, Insig1, Ints2, Invs, Itfg2, Itpa,
Itsn2, Kif18a, Krt14, Krt7, Krt8, Lias, Sap25, Lyzl4, Madd, Mapk11, Mapk12, Mccc2, Med19, Mettl1, Mettl21a, Mnmip1, Mob3c, Mrgbp, Mrps6, Msh3, Msx1, mt-Nd1, mt-Nd3, mt-Nd4, mt-Nd4l,
Mtbp, Mtdh, Mterf1b, Mtf2, Mtg2, Mtrr, Mybl1, Myo19, Naa16, Ndc80, Ndufaf2, Ndufb4, Ngf, Nipal1, Nit2, Nme4, Noct, Nol7, Nop56, Nop58, Nopchap1, Nr1d2, Nudt5, Numb, Nup42,
Nutf2, Obi1, Pagr1a, Pcgf6, Pde8b, Pdik1l, Pif1, Pigw, Pira2, Plce1, Plekhh1, Plpbp, Pnn, Poglut2, Pole, Polr1f, Polr3g, Ppip5k1, Prim2, Prkn, Qtrt1, Qtrt2, Rbl1, Rmi2, Rnf135,
Rpf1, Rpl27-ps3, Rpl39-ps1, Sacs, Saxo6, Slamf1, Slc27a3, Slc39a10, Slc45a3, Slco1a6, Smc4, Smyd5, Snapc5, Sox11, Spaca6, Sqle, Srsf10, Srsf6, Srsf7, Strbp, Swt1, Tada2a, Taf1a, Tbc1d2, Tes,
Tesk2, Tfb2m, Tfpi2, Tfrc, Them4, Tigd3, Tma16, Tmco1, Tmem126a, Tmpo, Tnfrsf12a, Topbp1, Tra2b, Trp53rkb, Tshz3, Tsr2, Ttc19, Ttll4, Tubgcp3, Uba5, Uba52rt, Ube2v2, Ucn2, Uimc1, Utp14b,
Utp23, Vars2, Vps50, Wdr18, Wdr31, Wdr90, Xpo1, Ythdf2, Ythdf3, Zbtb1, Zfp101, Zfp112, Zfp14, Zfp207, Zfp26, Zfp326, Zfp367, Zfp386, Zfp52, Zfp760, Zfp763, Zfp82, Zfp948, Zfp960, Zmym1

Down-regulated or lower (250):
1700025G04Rik, A4galt, Abca1, Ablim3, Ace, Adamts1, Aif1, Ak1, Alas2, Aldh1b1, Aldh3a1, Ap5b1, Aplp1, Apobec1, Apoe, Aqp1, Arhgef2, Atp1a2, B3gnt8, Bcas3, Bcl2l11, Bhlhe22, Bicdl1, Bst2, Btg2,
C1qtnf1, Cabp4, Cacfd1, Capn5, Cavin1, Ccdc85b, Cd200, Cd38, Cd3g, Cd52, Cd72, Cd74, Cdh17, Cdk20, Cfb, Col4a6, Col6a1, Col6a2, Copz1, Ctss, Ctsz, Cx3cl1, Cxcl16, Dhrs3, Dio2,
Dll4, Dnah2, Dym, Ednrb, Eif3f, Nbl1, Eva1b, Evl, Fam234a, Fgf10, Ficd, Flot2, Flt1, Fos, Foxo4, Fuca1, Furin, Gas1, Gbp10, Gimap3, Glis1, Gm12164, Gm13464, Gm16470, Gm20605,
Gm2546, Gm43096, Gm4332, Gm43471, GM9817, Gpc4, Gpc6, Gpr141, Gpr153, Gpr171, Grhpr, Grn, Gsta4, Gzma, H2-Aa, H2-DMa, H2bc24, Havcr2, Hgs, Hic1, Hivep1, Hspg2, Id2, Ifit1bl1, Ifit3b,
Igfbp3, Inhbb, Inpp5a, Irf8, Isg15, Itgax, Itgb5, Itpkb, Kcnh2, Kcnj8, Klrb1c, Klrc1, Kremen1, Laptm4b, Ldhb, Lgals3bp, Ltbp3, Ltbp4, Ly6c2, Ly86, Mafb, Maged1, Maged2, Map4k1, Mctp1,
Mgp, Mmp14, Mmp19, Mmrn2, Mpst, Mrc2, Mrgprf, Mrnip, Msh4, Msrb1, Mvb12a, Mxra8, Mylip, Nacc1, Narf, Ndfip1, Nefl, Neurl3, Nkg7, Arc, Notum, Npdc1, Cnp, Npr3, Ntn1,
Nucb1, Oas1a, Oas3, Ogfod3, Osbp2, Osgin1, Osm, Osr2, Pde3b, Pdk2, Pdzrn3, Pink1, Pira1, Pla2g15, Pla2g7, Plcg2, Pld3, Plppr3, Plvap, Podxl2, Prelp, Prrc1, Prss36, Psen1, Ptafr,
Pvrig, Rab11fip5, Rab3d, Rbm42, Rgs1, Rin3, Rnase6, RP23-457I3.2, Rps12, S1pr1, Scn1b, Sdc3, Sell, Septin9, Serpinb1a, Slc16a3, Slc29a3, Slc6a2, Slc6a8, Slc8b1, Smad3, Smoc1, Snapc2, Sned1, Sp110,
Sp140l1, Sparcl1, Spata13, Spon2, Ssc5d, St6galnac2, Stx2, Synpo, Tbc1d30, Tgfb1, Tgfb3, Tgm1, Tgm2, Tlr12, Tmbim6, Tmem119, Tmem143, Tmem205, Tmem219, Tnfaip2, Tnfrsf1a, Tnfrsf1b, Tpi1, Trappc12, Treml4,
Trf, Trib2, Trmt112-ps2, Trp53inp2, Tsc22d1, Tspan11, Ttyh2, Ube2h, Ucp2, Ugt1a6a, Ugt1a6b, Unc93b1, Usp27x, Vldlr, Wdr33, Wdtc1, Wnt5a, Zcchc24, Zdhhc18, Zfp358, Zfp36l1, Zfp395, Zfp608, Zfp97, Zscan2
